WIPF1
Homo sapiens, Harmonizome dataset LINCS L1000 CMAP CRISPR Knockout Consensus Signatures

WAS/WASL interacting protein family, member 1. This gene encodes a protein that plays an important role in the organization of the actin cytoskeleton. The encoded protein binds to a region of Wiskott-Aldrich syndrome protein that is frequently mutated in Wiskott-Aldrich syndrome, an X-linked recessive disorder. Impairment of the interaction between these two proteins may contribute to the disease. Two transcript variants encoding the same protein have been identified for this gene. [provided by RefSeq, Jul 2008] (NCBI Entrez Gene Database, 7456)

Link: https://ncbi.nlm.nih.gov/gene/7456
Set type: gene perturbation
Association: gene-gene associations by differential expression of gene A following perturbation of gene B
Measurement: gene expression by L1000 assay

Increased expression (250):
SIRT3, DNAJA3, PEG10, DLK1, LEF1, XIC, PGGHG, SMC1A, POLG2, MYH10, SLC7A5, RGCC, GARS1, VEGFA, SPON2, TGFB1, JCHAIN, SERPINB9, CPB1, COL4A5, ZNF512B, PDGFC, PLK2, NXN, NPY,
H1-0, RIC8A, KAZN, TBL1X, BGN, ARID1A, GRP, CDK19, PRKAR1A, PTP4A3, MET, MAZ, LOXL2, ZBTB18, PAEP, MRTFB, DCHS1, GABBR1, NAV2, GJA1, PXDN, PLEKHA5, CRABP2, ACADVL, CHKB,
LDLRAD4, RAD23B, SLC7A8, NES, TMEM158, CD200, PCMTD2, MDK, PKD2, FAM13A, ZDHHC6, CIT, ENOPH1, MN1, SEC14L1, ABCC1, TFAP2C, S100PBP, NUMA1, KCNK3, CLGN, SPINK2, HIPK1, TNS1, CHAC1,
KIF20A, RTN2, AREG, ARG2, FLT1, TGFB1I1, TMSB15A, SLC35E2B, MMP11, KDR, CBR4, FUS, AGRN, COL18A1, ABCC5, TTC3, VCL, PRUNE2, THY1, HELLS, DVL1, PLXND1, MXRA7, PCP4, NID2,
MAGED1, MGRN1, STAG2, TNK2, AP2A2, ECM1, CCNL2, DEAF1, CHST15, PRKDC, CROCCP2, TYMS, SPRY1, ALB, ISYNA1, GPATCH8, F13A1, ERG, ADGRF5, CYP2B6, MACF1, TRIB2, H1-10, AKR1B1, ARHGEF4,
NPTX2, PIK3C2A, FGFR1, MED13, SLC16A6, PIEZO1, NMU, ESR1, CRMP1, CBX5, HSPG2, OSBPL10, MTCL1, CUL7, EHD2, SDC3, DVL3, SLC25A14, FUT1, AKR7A2, TPP1, NPIPA1, DPYSL3, TAPBP, SRRM2,
SRSF11, CD151, AKR7A3, GFOD3P, SMARCA1, SGSM2, FAM193B, COL2A1, FASN, RNF40, MICALL1, NKTR, KANK2, PSMD13, COL1A2, CHN2, SEC31A, COL6A1, INHBB, GNA11, SPOCK1, FN1, GLG1, LSM5, MZB1,
G6PD, PDLIM7, TMEM80, FBXW12, GOLGA8A, PIDD1, BBS1, TLN1, TBC1D16, EDNRA, ALDH1A2, THAP9-AS1, FKBP9, ZSWIM8, AKAP8L, PKD1P1, P4HB, JMJD6, ZNF160, TUT4, KCNS3, CREBBP, EXOC7, DGKZ, JADE3,
CELSR2, MCM6, POLR2L, RAPSN, PLIN2, MARCHF8, CDC42BPB, PDE4A, NFKBIE, SERPINA1, P3H1, CERK, FLNA, HMGA1, CTSA, FUBP1, ARMCX2, GDF15, MYO1D, UBR4, PHKA2, BRD4, PRKCB, BCAS3, TMEM204,
DNAJC12, ZNF318, OGT, CRYBG1, PHLDA1, PLXNB2, RAPGEF2, SC5D, SHB, FOXK2, IGFBP5, LYPD1, DBN1, ENG, EIF1AX, PTK7, COL4A6, MYH9, FSTL1, TSPAN5, APOA2, G3BP2, CLEC11A, ACVR1, A2M

Decreased expression (250):
CHEK2 IFI27 ADH1B IFIT1 PLA2G2A ABCA8 NFATC3 CFH CSTA CHP1 RARRES1 S100P KLF4 CFD TSPAN1 GATA6 PTGER4 SLC4A4 TENT5A CXCL8 TFF3 GPX2 FXYD3 AKR1C2 MX2
PCOLCE2 SCGB2A2 MFAP5 TCN1 IFI44L SNX11 NRCAM HMGCS2 MT1M PITX3 CYB5A FAR2 CD59 CRYAB KYNU GPRC5A CLCA4 IFI6 MT1E GPNMB OASL TGFBR3 DHRS9 ZEB2 C3
F2RL1 S100B MUC2 TFF1 GMDS TMEM47 ADH1C PAPSS2 TXN AKR1C3 STMN2 AKAP12 HBB MT1F LINC00623 TLR4 PMP2 AQP3 ABLIM1 LTF PLP1 ZIC1 ME2 EFEMP1 ISG20
FABP4 AK4 AOX1 PPARG NEBL CCL20 ARL6IP5 DIO1 GALNT12 QDPR IFIT3 HSD17B2 SLPI AMDHD2 IER3IP1 MS4A6A ADAMTS5 CTSS C1S MT1G CARMIL1 CCR1 TRIM36 TSPAN8 MT1HL1
MUC5AC GCH1 BCAS1 MX1 LGALS4 SGK1 MT1H FABP7 SPINK4 TIMP4 ZG16 DHRS7B AOC1 ADAMTS1 DCN SAMHD1 IFI44 PLTP H1-2 ENC1 CST3 ARL14 EDN3 AKR1B10 MAL
PGAM1 CTSC FBLN5 CNR1 ERAP2 LIF ADIRF ISG15 DMD IFRD2 SRPX ANG AKR1C1 FABP5 PKP2 RSAD2 POSTN ARHGEF6 LRRN3 CLCA1 FCGBP PTGES IL6 TMT1A CCR2
RBM34 ADAP1 ABCA6 GAP43 EIF1AY TNFAIP6 SERPINB5 GMFB CLTB NDRG2 ADAMDEC1 SP110 ALDH1A3 BCL2A1 CCL8 MT1X STMN4 TDRD7 COG5 IL1B STAT1 SLC39A8 IFI16 IL1R2 SAMD9
MARCHF3 UGT2B28 HSPA14 CDC123 SERPINB8 IFIH1 ALDH3B1 IL33 CYBA SYNGR3 MUC5B S100A9 PAPPA GPX3 DDX3Y KRT20 RELN CCL19 MYO1B KLF9 RPL36AL PPA1 SCGB2A1 DYRK4 AIP
MS4A12 GUCY2C STATH OAS2 IFIT2 UGT2B17 TMED3 ALDH3A1 MBD2 CCN5 SRPRB CXCL5 OPTN PTPRN2 STOM QTMAN RGS13 CNTN1 CD14 CTSE CIAO2B CIB1 CD1E ARHGAP15 RAB32
HSP90AA1 GPM6B PGGT1B EMP1 TMPRSS4 HAS1 CYP1B1 HERC5 SMAD2 B4GALT4 CXCL1 SIVA1 TRIM29 CMAHP MYCN PIGR RIGI S100A10 AFTPH MGAT4A C3orf52 NMB ANK2 ADO COX6B1
